Organism: Homo sapiens
Source: CM4AI KOLF21J CRISPRi Gene Perturbation Atlas, Harmonizome

Up-regulated genes (241):
PRR20G, ZNF91, TTLL4, WDR76, REELD1, RASSF10, PRR27, SFTA2, TCERG1, VWA3A, SLCO2B1, LYZL6, SEC23IP, CFC1, NMT2, CPSF4, LARP7, PRKCG, SULT1A3, DNAJA1, ADAD2, BATF2, SIDT1, MUC7, ADM2,
RMP64, DCAF12L2, OR6C6, RGS8, SLC37A2, MCM4, NDUFA7, ZNF257, SCN2A, CARD6, C22orf42, EPS15L1, ODAD1, RAMP3, NME5, SLC17A3, GBA3, S100A2, ITPKA, ASB12, ATP4B, ANGPTL7, MISP, LPGAT1, VGLL2,
CHRND, RBFOX2, SPDYC, HBG2, SDSL, CST6, GGACT, TCN1, SLCO1B1, CXCR5, DUXB, FYB1, COL6A5, LOC114841035, WNT11, STING1, ADAM17, GABRR3, ZBTB37, SRSF2, CLEC4G, C19orf38, KIF24, PRB2, ATP6V0A2,
ALOX15, HMGA2, CFLAR, MROH5, WSCD2, CACNA1C, ZNF446, HTR3B, C2orf76, ARC, GPR19, CYTIP, CABP4, PTPN20, OR9Q1, WASHC1, RBM24, AZIN2, PLCH2, ZNF837, QPRT, AMER2, LY6G6D, SLC17A8, PDZD9,
ZFP57, CRYBA1, TDRD1, SLC5A11, CREB3L3, RTN4RL1, SLC6A17, DGCR6, ETFBKMT, ETV2, PNPLA1, ASGR2, ZAN, RAB7B, FMO2, RSPO1, PLGLB1, MYBPHL, TP53I13, ACE, C9, F2, TMPPE, DHH, TUBB8,
NWD2, TMEM74B, CD164L2, CAPSL, GRXCR2, GRIN1, RNF44, H4C11, ZNHIT2, SAMD7, ABCA4, SPON2, MDN1, ENPP6, C1orf146, CCER1, TBX22, GSG1, IL2RB, WNT16, LRRIQ3, LCP2, HNRNPH2, FATE1, WFDC9,
AMN, TIMD4, CPED1, PTPRH, GINM1, DUSP29, RERGL, UBE2B, PLEKHG7, ADCYAP1R1, BTNL3, SYT6, B3GALNT2, GSE1, GUCY2F, WNT4, OAS3, COX6A2, USP50, POU4F1, CD34, SMPD1, SCNN1G, SHCBP1L, AGT,
GLT6D1, PLAGL2, ST18, LCNL1, RGPD3, SPATA31G1, TSSK1B, CASP5, DHPS, NLRP6, FGF21, FOXG1, ARHGDIG, DNAJC5G, TPH1, CLDN34, LGALS9, RTBDN, ASIC3, CD53, GHRH, ZNF556, TMEM204, CRLF2, MEI1,
DAO, MAGEB2, HORMAD2, MYL10, C11orf16, TMEM215, SFTPB, LGALS4, ARL16, CD6, ABCA10, NOL10, ZSCAN1, NT5C1A, POTEB3, GZMM, GUK1, CPSF4L, PINX1, HCN4, SELP, MYOM2, ABCG4, GNA15, FOLR3,
NUDT18, FNDC8, TBXA2R, SLC4A1, CTRB1, TBC1D10C, TMEM9, CD80, IL17REL, RHOXF2, APOLTP, ETNPPL, SERPINE1, KLKB1, CLIP2, KCNJ5

Silenced gene: SLC41A3
